Gene set: MALT1
Species: Homo sapiens
Database: Harmonizome dataset CM4AI KOLF21J CRISPRi Gene Perturbation Atlas
Description: MALT1 paracaspase. This gene has been found to be recurrently rearranged in chromosomal translocation with two other genes - baculoviral IAP repeat-containing protein 3 (also known as apoptosis inhibitor 2) and immunoglobulin heavy chain locus - in mucosa-associated lymphoid tissue lymphomas. The protein encoded by this gene may play a role in NF-kappaB activation. Two alternatively spliced transcript variants encoding different isoforms have been described for this gene. [provided by RefSeq, Jul 2008] (NCBI Entrez Gene Database, 10892)
Set type: gene perturbation
Association: gene-gene perturbation associations by differential expression of gene A following perturbation of gene B
Measurement: gene expression by RNA-seq

Increased expression (257):
LOC390937, NANOS3, TNFRSF6B, ADRB2, MGAM2, SSTR1, SERPINE1, NOD2, FDXR, SLC25A45, CES5A, CCL5, GPR55, ZNF492, ERAS, TAS2R31, WEE2, PIGZ, CD96, VCX2, SLC6A1, SLC6A3, UCN, TREM2, CHRNG,
GJB5, FFAR4, OLIG1, CX3CR1, CCDC38, DLL4, LBX2, TAS2R19, PRDM16, KLLN, ETV2, CHRNB2, HES2, LHX1, KHDC3L, GNAT3, ASB10, RSPO3, MUSK, GABRA4, CTNNB1, MFAP4, FLI1, BIRC3, PTGFR,
CA9, ADAMTSL5, LEP, HDC, SPMAP1, FAM237B, ANGPTL8, VSIR, IRAG2, DEFB108B, ARX, GBP4, SAPCD1, MCHR2, ROPN1L, HPS6, TOMT, CABCOCO1, CIROZ, LY6S, FAM240C, PNMA8C, MDFIC2, OR52P1, SMIM31,
SERTM2, MUCL3, MAJIN, SPATA46, CLDN14, FRG2C, KRT80, LTA, PGA5, EXOC3L1, LOC124900192, TFEB, TLR1, LRIT3, C10orf67, ANXA10, TRIM67, CLDN9, PRDM7, SLC22A8, SPATA31C2, SRGN, SPRR2E, MLN, SLC2A7,
CYP4F8, DOK2, MAGIX, ZNF705D, ARL14EPL, OR7D2, KLHL31, CDH19, DCDC2B, CNTF, CSF2RB, ZNF598, ASTL, CTF1, DUSP26, ZC3H11D, TBPL2, PTPN20, BEAN1, PLA2G4E, LY96, SCNN1B, ACSBG2, DLX5, INSM1,
OR56A1, DNAH12, MAMLD1, CPA3, IRGM, SPINK9, SCRN2, POU2AF1, RSPH10B, HCK, ERICH6B, CAMK2B, ISL1, HSPA1L, GRIN3B, RSPH10B2, DQX1, CATIP, HCRT, NOBOX, DHX8, GOLGA8N, GHRH, VPREB3, ZNF835,
SLC17A6, CCNA1, SLC32A1, CEACAM20, PDK4, RDH16, CHST5, PODN, NR2F2, FGF7, ANXA2R, CFH, SEZ6L, PSD2, KCNK16, ANGPTL6, SYTL4, MYADML2, POTEI, CD80, CHAD, APOL6, HMGB4, PFN4, FUT6,
PADI6, ADAM29, GPR150, TM4SF19, SERPINB3, MGP, RBBP6, ANGPT4, MICALL2, PSD, ZBBX, SLC9B1, ZNF540, DCAF5, CNOT7, GIPC1, TOGARAM2, CPT2, LINGO2, MARS1, ILF3, HSP90AA1, GLT8D1, RUSC1, APOBEC2,
CMTM1, TPGS2, ARFGAP3, S1PR3, AVPI1, CHCT1, LBP, HADHA, STK32C, DNAAF11, JRK, RPL3L, KYAT3, WRN, CYP46A1, USP54, SOCS7, TSPAN7, RASGEF1A, CDIPT, FOXB1, SOX6, ROBO2, PML, ELMO2,
CCDC86, CYSTM1, CASK, ALKBH6, ITGA3, KRAS, TAF5, ABR, PHAF1, IGLON5, NOP56, TVP23A, DIAPH1, TGFB2, TSLIG3C, FGF20, ITGAM, NR4A2, AKAP19, ALDH1A2, VSTM2L, LIF, KRT86, BTBD3, SERPING1,
TCL1A, ANKRD37, ATG101, NICOL1, TULP1, NANOG, RBFA

Decreased expression (119):
- SCN2B (sodium voltage-gated channel beta subunit 2)
- TAS2R30 (taste 2 receptor member 30)
- TMEM213 (transmembrane protein 213)
- PRB3 (proline rich protein BstNI subfamily 3)
- TGM2 (transglutaminase 2)
- ULBP3 (UL16 binding protein 3)
- TMX2 (thioredoxin related transmembrane protein 2)
- STARD5 (StAR related lipid transfer domain containing 5)
- CCR9 (C-C motif chemokine receptor 9)
- GALNT6 (polypeptide N-acetylgalactosaminyltransferase 6)
- ANKRD33 (ankyrin repeat domain 33)
- TBC1D28 (TBC1 domain family member 28)
- RABL3 (RAB, member of RAS oncogene family like 3)
- TMEM150B (transmembrane protein 150B)
- PCDHGB2 (protocadherin gamma subfamily B, 2)
- WAS (WASP actin nucleation promoting factor)
- ZNF804A (zinc finger protein 804A)
- SERPINA11 (serpin family A member 11)
- PTX3 (pentraxin 3)
- FOXA2 (forkhead box A2)
- COLEC12 (collectin subfamily member 12)
- VSTM2B (V-set and transmembrane domain containing 2B)
- MYT1L (myelin transcription factor 1 like)
- SFXN3 (sideroflexin 3)
- MKX (mohawk homeobox)
- ADAMTSL4 (ADAMTS like 4)
- ZSCAN22 (zinc finger and SCAN domain containing 22)
- C9orf153 (chromosome 9 open reading frame 153)
- SLCO1B1 (solute carrier organic anion transporter family member 1B1)
- B3GNT4 (UDP-GlcNAc:betaGal beta-1,3-N-acetylglucosaminyltransferase 4)
- LIPH (lipase H)
- AQP3 (aquaporin 3 (Gill blood group))
- EIF3CL (eukaryotic translation initiation factor 3 subunit C like)
- NMBR (neuromedin B receptor)
- C2CD4C (C2 calcium dependent domain containing 4C)
- DRD2 (dopamine receptor D2)
- SPATA45 (spermatogenesis associated 45)
- OCA2 (OCA2 melanosomal transmembrane protein)
- OPTC (opticin)
- MATCAP2 (microtubule associated tyrosine carboxypeptidase 2)
- WDR64 (WD repeat domain 64)
- CCDC170 (coiled-coil domain containing 170)
- S100Z (S100 calcium binding protein Z)
- UFSP1 (UFM1 specific peptidase 1)
- RIBC1 (RIB43A domain with coiled-coils 1)
- CXCR2 (C-X-C motif chemokine receptor 2)
- CFAP141 (cilia and flagella associated protein 141)
- CCDC22 (CCC complex scaffolding subunit CCDC22)
- FGF1 (fibroblast growth factor 1)
- MPHOSPH10 (M-phase phosphoprotein 10)
- MAP2K5-DT (MAP2K5 divergent transcript)
- WBP1 (WW domain binding protein 1)
- ZNF585A (zinc finger protein 585A)
- RASGRF2 (Ras protein specific guanine nucleotide releasing factor 2)
- KIAA2013 (KIAA2013)
- MECR (mitochondrial trans-2-enoyl-CoA reductase)
- H2BC13 (H2B clustered histone 13)
- CRYZ (crystallin zeta)
- ABHD17A (abhydrolase domain containing 17A, depalmitoylase)
- GLYATL1 (glycine-N-acyltransferase like 1)
- ZNF404 (zinc finger protein 404)
- GHRL (ghrelin and obestatin prepropeptide)
- ITPRID1 (ITPR interacting domain containing 1)
- RFX4 (regulatory factor X4)
- LRRC4B (leucine rich repeat containing 4B)
- TNPO3 (transportin 3)
- TRAPPC6A (trafficking protein particle complex subunit 6A)
- MLF1 (myeloid leukemia factor 1)
- LRIG2 (leucine rich repeats and immunoglobulin like domains 2)
- PKIA (cAMP-dependent protein kinase inhibitor alpha)
- MKNK1 (MAPK interacting serine/threonine kinase 1)
- NAIP (NLR family apoptosis inhibitory protein)
- ECSIT (ECSIT signaling integrator)
- TAF7 (TATA-box binding protein associated factor 7)
- MAT2A (methionine adenosyltransferase 2A)
- MTHFD1 (methylenetetrahydrofolate dehydrogenase, cyclohydrolase and formyltetrahydrofolate synthetase 1)
- TMEM183A (transmembrane protein 183A)
- CASP8AP2 (caspase 8 associated protein 2)
- MALT1 (MALT1 paracaspase)
- CLDND2 (claudin domain containing 2)
- PCLO (piccolo presynaptic cytomatrix protein)
- SHOC1 (shortage in chiasmata 1)
- MEOX2 (mesenchyme homeobox 2)
- SCARF2 (scavenger receptor class F member 2)
- PDGFC (platelet derived growth factor C)
- PIGB (phosphatidylinositol glycan anchor biosynthesis class B)
- DDX5 (DEAD-box helicase 5)
- DRAM1 (DNA damage regulated autophagy modulator 1)
- GMCL1 (germ cell-less 1, spermatogenesis associated)
- NXT2 (nuclear transport factor 2 like export factor 2)
- IPO7 (importin 7)
- LMO4 (LIM domain only 4)
- HFE (homeostatic iron regulator)
- RNGTT (RNA guanylyltransferase and 5'-phosphatase)
- ZNF577 (zinc finger protein 577)
- BEST2 (bestrophin 2)
- SYVN1 (synoviolin 1)
- LYPD1 (LY6/PLAUR domain containing 1)
- PROK2 (prokineticin 2)
- MTHFD2 (methylenetetrahydrofolate dehydrogenase (NADP+ dependent) 2, methenyltetrahydrofolate cyclohydrolase)
- DHX16 (DEAH-box helicase 16)
- CHRM5 (cholinergic receptor muscarinic 5)
- FHIP1A (FHF complex subunit HOOK interacting protein 1A)
- DNAJC13 (DnaJ heat shock protein family (Hsp40) member C13)
- RUNDC3A (RUN domain containing 3A)
- ZNF850 (zinc finger protein 850)
- PPP1R36 (protein phosphatase 1 regulatory subunit 36)
- ASCC3 (activating signal cointegrator 1 complex subunit 3)
- FEZ2 (fasciculation and elongation protein zeta 2)
- SDCBP (syndecan binding protein)
- PRKRIP1 (PRKR interacting protein 1)
- SMC2 (structural maintenance of chromosomes 2)
- PINX1 (PIN2 (TERF1) interacting telomerase inhibitor 1)
- KLF7 (KLF transcription factor 7)
- PPP2R2B (protein phosphatase 2 regulatory subunit Bbeta)
- KCNK17 (potassium two pore domain channel subfamily K member 17)
- NIPSNAP3A (nipsnap homolog 3A)
- NFX1 (nuclear transcription factor, X-box binding 1)
- ZNF732 (zinc finger protein 732)
